# CPC002 VCAP 6H-nobiletin-10.0

Organism: Homo sapiens
Source: Enrichr library LINCS L1000 Chem Pert
Set type: genes differentially expressed after treatment with a drug or compound
Resource: https://clue.io/

Up-regulated or higher (36):
AKR1C3, PTMA, NPR2, CCKAR, SIGLEC8, MTERF4, CA5BP1, CRBN, MVB12B, EPB41L1, IL15, FAM50A, ADCK2, KIF3B, ABCD3, KHDRBS3, NR0B1, LLPH, PRY, DTNA, PLSCR2, HAVCR1, NR0B2, CD84, ACSF2,
KAT7, NRIP3, SPICE1, PLP2, AURKA, MPP3, WASHC3, SMYD3, EIF4E, CDKN2A, NRXN3

Down-regulated or lower (46):
ACOT7, AGK, ANXA11, APOC4, ASGR2, ATP2C1, ATP6V0C, AURKA, BABAM2, BRCA2, BSPRY, CALCOCO1, CAPG, CDC16, COCH, COPE, CRLF2, CROCC, CTNNA1, CXCR3, CYP2R1, DCAKD, DDX19A, DECR1, DNAH3,
EDA, EEF1G, FAM13A, FEZ2, GRIN1, HNRNPH2, KRT85, LILRB3, LINC01565, NALF2, NFE2L2, NOSIP, NUP93, OXA1L, PROM1, RAB27A, RAB31, RAB3GAP1, RETREG2, TPD52L2, ZNF148
